PRKCD
Homo sapiens, Harmonizome dataset CM4AI KOLF21J CRISPRi Gene Perturbation Atlas

protein kinase C, delta. Protein kinase C (PKC) is a family of serine- and threonine-specific protein kinases that can be activated by calcium and the second messenger diacylglycerol. PKC family members phosphorylate a wide variety of protein targets and are known to be involved in diverse cellular signaling pathways. PKC family members also serve as major receptors for phorbol esters, a class of tumor promoters. Each member of the PKC family has a specific expression profile and is believed to play distinct roles in cells. The protein encoded by this gene is one of the PKC family members. Studies both in human and mice demonstrate that this kinase is involved in B cell signaling and in the regulation of growth, apoptosis, and differentiation of a variety of cell types. Alternatively spliced transcript variants encoding the same protein have been observed. [provided by RefSeq, Jul 2008] (NCBI Entrez Gene Database, 5580)

Set type: gene perturbation
Association: gene-gene perturbation associations by differential expression of gene A following perturbation of gene B
Measurement: gene expression by RNA-seq

Increased expression (207):
ZC2HC1B, SPOCK2, DRD3, YIPF7, BMX, ADAD2, NPFF, WDR93, ADAMTS9, IL36R, TRPA1, CDK20, VWA7, DCST1, HLA-DPA1, CDC20B, LMX1A, DRC1, THSD1, KCNA5, CLEC20A, ARMH2, C10orf67, PCDHA5, SPMIP9,
OR52H1, P2RY2, TAS2R5, FAM180A, ZNF503, SLC5A7, CARD16, SIX2, ASB15, PAX6, DMRTC1B, HIC1, ETV7, TMEM132C, PCDHGB3, TBC1D3, BMP3, PRDM12, SETSIP, MS4A15, GUCY2F, BHLHE40, TRPV5, MYOM2, TMEM72,
FLI1, TNFSF10, RSPO3, TDO2, TBX20, OR5H6, MYH7, TRAPPC3L, CLDN16, LTB4R2, ST6GALNAC2, AVPR1B, ARX, ERVW-1, EIF2S3B, CCDC9B, SMIM40, PPDPFL, PRRT1B, C8orf90, SPEGNB, DRC5, ADGRG3, OR2T8, MLN,
PCDHA2, PTPRC, VIT, CLIP4, TEX13C, ZIC4, OR2L2, VCX3B, FAM107A, SLC22A8, GATA1, LY6K, PROZ, PROX2, LMNTD1, PDF, SPMIP1, FAM161B, TBXA2R, GSTA2, CTSF, BRDT, PGR, KCNK9, DUOX2,
SLC38A8, SMIM22, SHOX2, OR13A1, MAPK11, PSG9, ACKR1, EDN3, CHRNA6, PAGE4, C16orf78, FRAT2, ISL2, HAVCR1, LRRK2, SV2B, CALHM2, ADAM2, BPIFB1, FAM135B, NUPR1, KLK4, CMPK2, FUT7, IL17B,
WNT1, GPR17, FKBP1C, CACNG3, ASCL2, PADI1, GHRH, ZPBP, ANXA2R, GRM6, GPR78, BTBD18, ANXA1, CCDC166, SPTA1, KCNJ15, MEIS1, RGS4, RIN1, LHCGR, OSBPL7, SERTAD4, JAK2, BRSK1, MPP3,
F2, A4GALT, ELAPOR2, RINL, ATG5, ERICH2, BEGAIN, ANKRD13A, SEMA3A, LPCAT3, RAB11B, KLF10, APPBP2, GABRG2, TRIP11, OVCH2, AMBP, TMEM255A, PRPF4, FMN2, GNPAT, CACNA1E, EVI5, KIAA0513, ACACB,
ZNF460, TP53I11, FHIP2A, CFDP1, ANKDD1B, APC, FRMD3, CHRM2, PRSS36, TTC12, MAMDC4, TGM2, EPCAM, GGCT, CCDC169, C1D, CAPS2, LRATD1, VCL, KRTCAP2, RGMB, SSX2IP, LMNB1, RBM41, EPOR,
USP34, KLF8, ANP32E, EIF2S2, TFCP2L1, SYCE1L, NDUFA3

Decreased expression (89):
- CASP8 (caspase 8)
- MRPL53 (mitochondrial ribosomal protein L53)
- ZGLP1 (zinc finger GATA like protein 1)
- CCDC110 (coiled-coil domain containing 110)
- RHCE (Rh blood group CcEe antigens)
- CFAP119 (cilia and flagella associated protein 119)
- SERPINE1 (serpin family E member 1)
- SSPN (sarcospan)
- SGK2 (serum/glucocorticoid regulated kinase 2)
- PPP1R37 (protein phosphatase 1 regulatory subunit 37)
- POTEI (POTE ankyrin domain family member I)
- IL1R1 (interleukin 1 receptor type 1)
- GIPC3 (GIPC PDZ domain containing family member 3)
- NR4A3 (nuclear receptor subfamily 4 group A member 3)
- MYH15 (myosin heavy chain 15)
- CHRNA10 (cholinergic receptor nicotinic alpha 10 subunit)
- FAM3D (FAM3 metabolism regulating signaling molecule D)
- SNPH (syntaphilin)
- SCGN (secretagogin, EF-hand calcium binding protein)
- SH2D7 (SH2 domain containing 7)
- IGFL4 (IGF like family member 4)
- LRRC43 (leucine rich repeat containing 43)
- ASIC4 (acid sensing ion channel subunit family member 4)
- KLB (klotho beta)
- GABRR1 (gamma-aminobutyric acid type A receptor subunit rho1)
- SFTA2 (surfactant associated 2)
- RGCC (regulator of cell cycle)
- CCN3 (cellular communication network factor 3)
- GSTT4 (glutathione S-transferase theta 4)
- AMN (amnion associated transmembrane protein)
- TMEM272 (transmembrane protein 272)
- H3C13 (H3 clustered histone 13)
- CAMK2B (calcium/calmodulin dependent protein kinase II beta)
- AK5 (adenylate kinase 5)
- AQP3 (aquaporin 3 (Gill blood group))
- CH25H (cholesterol 25-hydroxylase)
- GRIN1 (glutamate ionotropic receptor NMDA type subunit 1)
- LCT (lactase)
- PNKP (polynucleotide kinase 3'-phosphatase)
- LRRC9 (leucine rich repeat containing 9)
- ZNF691 (zinc finger protein 691)
- LXN (latexin)
- CLYBL (citramalyl-CoA lyase)
- FEZ1 (fasciculation and elongation protein zeta 1)
- NSMF (NMDA receptor synaptonuclear signaling and neuronal migration factor)
- CKAP2L (cytoskeleton associated protein 2L)
- IL17RC (interleukin 17 receptor C)
- JPT1 (Jupiter microtubule associated homolog 1)
- PRR7 (proline rich 7, synaptic)
- AMDHD2 (amidohydrolase domain containing 2)
- SLC24A5 (solute carrier family 24 member 5)
- DNAJC28 (DnaJ heat shock protein family (Hsp40) member C28)
- CD7 (CD7 molecule)
- TTC8 (tetratricopeptide repeat domain 8)
- AEBP1 (AE binding protein 1)
- PTGIS (prostaglandin I2 synthase)
- SMOC1 (SPARC related modular calcium binding 1)
- INPP4B (inositol polyphosphate-4-phosphatase type II B)
- SLC15A3 (solute carrier family 15 member 3)
- MYCBPAP (MYCBP associated protein)
- MFGE8 (milk fat globule EGF and factor V/VIII domain containing)
- DCLRE1C (DNA cross-link repair 1C)
- THYN1 (thymocyte nuclear protein 1)
- DNAAF4 (dynein axonemal assembly factor 4)
- ATOX1 (antioxidant 1 copper chaperone)
- SLC25A6 (solute carrier family 25 member 6)
- KDM2B (lysine demethylase 2B)
- MMP25 (matrix metallopeptidase 25)
- IQCK (IQ motif containing K)
- ZC3H12A (zinc finger CCCH-type containing 12A)
- OVGP1 (oviductal glycoprotein 1)
- TMEM38A (transmembrane protein 38A)
- CD63 (CD63 molecule)
- SPMIP6 (sperm microtubule inner protein 6)
- DNAI3 (dynein axonemal intermediate chain 3)
- CASTOR2 (cytosolic arginine sensor for mTORC1 subunit 2)
- ADAP1 (ArfGAP with dual PH domains 1)
- TNXB (tenascin XB)
- INTS7 (integrator complex subunit 7)
- SACK1H (scaffolding CK1 anchoring protein H)
- ZNF589 (zinc finger protein 589)
- LARGE2 (LARGE xylosyl- and glucuronyltransferase 2)
- ABHD17A (abhydrolase domain containing 17A, depalmitoylase)
- FANCF (FA complementation group F)
- CALCRL (calcitonin receptor like receptor)
- MEIS3 (Meis homeobox 3)
- SLC9A7 (solute carrier family 9 member A7)
- ALDOC (aldolase, fructose-bisphosphate C)
- YPEL3 (yippee like 3)
